Gene list: ikarugamycin-866
Species: Homo sapiens
Database: Harmonizome dataset CMAP Signatures of Differentially Expressed Genes for Small Molecules
Set type: small molecule perturbation
Association: gene-small molecule associations by differential expression of gene following small molecule perturbation
Measurement: gene expression by microarray

Increased expression (100):
LIG4, PAFAH2, LPAR4, PIK3CB, NR4A2, TMPRSS4, GYG2, USP34, LRRC40, HMGCR, TMEFF1, PLK4, CYP1A2, BHLHE41, ICAM1, AREG, LYRM9, GSAP, KLF6, ETV5, WASL, GJB3, GABBR2, PDLIM5, PPIA,
AFDN, USP27X, TUBGCP2, EPOR, CLCN6, KLF9, VARS1, ZBTB43, PDE4DIP, EMSY, CASP1, SOCS2, PDK1, CEACAM7, KRT12, IPO8, CEP135, ADAM19, MYL6, ALDH6A1, SNAPC2, KCNG1, RIGI, FLOT1, KCTD17,
LRP5L, KHDRBS2, CGA, KCTD7, OLFML3, FLJ22184, INSIG1, MAX, CDKL3, DYNC2H1, APOE, RPLP2, SENP3, KLHL24, GSPT1, CLCN7, GID4, CDC14B, PKNOX1, DNAJB12, RGS10, NFKBIL1, LPIN1, PATJ, DUSP4,
CYP1A1, TAS2R10, SP110, GK, CAMK1, GRM8, CUL4B, PAX8, KLF2, QPCTL, MVK, MTCP1, HMGCS1, NAA80, COBLL1, HOMER3, PDE12, VASH2, IFT74, LIG3, RANBP1, NFX1, VIPR1, ITFG2, FLJ11292

Decreased expression (98):
- CPAP (centrosome assembly and centriole elongation protein)
- PTK6 (protein tyrosine kinase 6)
- PROCR (protein C receptor)
- TUBA3C (tubulin alpha 3c)
- SMCO4 (single-pass membrane protein with coiled-coil domains 4)
- BBS7 (Bardet-Biedl syndrome 7)
- TUT1 (terminal uridylyl transferase 1, U6 snRNA-specific)
- LNPEP (leucyl and cystinyl aminopeptidase)
- PPP4R3B (protein phosphatase 4 regulatory subunit 3B)
- PPIP5K1 (diphosphoinositol pentakisphosphate kinase 1)
- CFD (complement factor D)
- SUPT3H (SPT3 homolog, SAGA and STAGA complex component)
- CEP72 (centrosomal protein 72)
- ARL15 (ARF like GTPase 15)
- PELI1 (pellino E3 ubiquitin protein ligase 1)
- CHST7 (carbohydrate sulfotransferase 7)
- VAV1 (vav guanine nucleotide exchange factor 1)
- FOXRED2 (FAD dependent oxidoreductase domain containing 2)
- CLSPN (claspin)
- UNC119B (unc-119 lipid binding chaperone B)
- KCNF1 (potassium voltage-gated channel modifier subfamily F member 1)
- ZNF611 (zinc finger protein 611)
- KAT2A (lysine acetyltransferase 2A)
- KYAT1 (kynurenine aminotransferase 1)
- AKAP12 (A-kinase anchoring protein 12)
- ETAA1 (ETAA1 activator of ATR kinase)
- C11orf68 (chromosome 11 open reading frame 68)
- MYO1F (myosin IF)
- CDK20 (cyclin dependent kinase 20)
- ENTPD5 (ectonucleoside triphosphate diphosphohydrolase 5)
- BAHCC1 (BAH domain and coiled-coil containing 1)
- AIRIM (AFG2 interacting ribosome maturation factor)
- WDR4 (WDR4 tRNA N7-guanosine methyltransferase non-catalytic subunit)
- SP1 (Sp1 transcription factor)
- SKA1 (spindle and kinetochore associated complex subunit 1)
- ANKFY1 (ankyrin repeat and FYVE domain containing 1)
- PRRG2 (proline rich and Gla domain 2)
- ZNF813 (zinc finger protein 813)
- INPP5E (inositol polyphosphate-5-phosphatase E)
- NAG18
- GTF2H2B (general transcription factor IIH subunit 2B (pseudogene))
- MOSPD3 (motile sperm domain containing 3)
- LZTR1 (leucine zipper like post translational regulator 1)
- RAD54L2 (RAD54 like 2)
- SCAMP5 (secretory carrier membrane protein 5)
- CLEC16A (C-type lectin domain containing 16A)
- ASPHD1 (aspartate beta-hydroxylase domain containing 1)
- ZBTB48 (zinc finger and BTB domain containing 48)
- KCNK15 (potassium two pore domain channel subfamily K member 15)
- DZANK1 (double zinc ribbon and ankyrin repeat domains 1)
- SEC22A (SEC22 homolog A, vesicle trafficking protein)
- NUBP2 (NUBP iron-sulfur cluster assembly factor 2, cytosolic)
- ZNF211 (zinc finger protein 211)
- KRT15 (keratin 15)
- PDE6B (phosphodiesterase 6B)
- ZNF85 (zinc finger protein 85)
- MBIP (MAP3K12 binding inhibitory protein 1)
- ERO1A (endoplasmic reticulum oxidoreductase 1 alpha)
- AUNIP (aurora kinase A and ninein interacting protein)
- P2RY6 (pyrimidinergic receptor P2Y6)
- GNA14 (G protein subunit alpha 14)
- ALOX12P2 (arachidonate 12-lipoxygenase pseudogene 2)
- GNAZ (G protein subunit alpha z)
- MYLIP (myosin regulatory light chain interacting protein)
- SOWAHC (sosondowah ankyrin repeat domain family member C)
- FAM50B (family with sequence similarity 50 member B)
- SOBP (sine oculis binding protein homolog)
- NUBPL (NUBP iron-sulfur cluster assembly factor, mitochondrial)
- PLEKHG6 (pleckstrin homology and RhoGEF domain containing G6)
- TAGLN (transgelin)
- FMO4 (flavin containing dimethylaniline monoxygenase 4)
- ZNF552 (zinc finger protein 552)
- ACTR8 (actin related protein 8)
- XPNPEP3 (X-prolyl aminopeptidase 3)
- RNPEPL1 (arginyl aminopeptidase like 1)
- SSBP3 (single stranded DNA binding protein 3)
- MTHFS (methenyltetrahydrofolate synthetase)
- EXO5 (exonuclease 5)
- RAB11FIP5 (RAB11 family interacting protein 5)
- NAV2 (neuron navigator 2)
- IFT56 (intraflagellar transport 56)
- ZCCHC24 (zinc finger CCHC-type containing 24)
- NDST2 (N-deacetylase and N-sulfotransferase 2)
- IREB2 (iron responsive element binding protein 2)
- CCT6B (chaperonin containing TCP1 subunit 6B)
- ARHGAP10 (Rho GTPase activating protein 10)
- SCN1B (sodium voltage-gated channel beta subunit 1)
- ANKRD40 (ankyrin repeat domain 40)
- AAAS (aladin WD repeat nucleoporin)
- ALG12 (ALG12 alpha-1,6-mannosyltransferase)
- DEPDC1 (DEP domain containing 1)
- LRCH3 (leucine rich repeats and calponin homology domain containing 3)
- ELOVL4 (ELOVL fatty acid elongase 4)
- CEP162 (centrosomal protein 162)
- SLC8B1 (solute carrier family 8 member B1)
- NADSYN1 (NAD synthetase 1)
- C1GALT1 (core 1 synthase, glycoprotein-N-acetylgalactosamine 3-beta-galactosyltransferase 1)
- BTBD2 (BTB domain containing 2)
